Set: SARS-CoV MA15_Day7-C57BL6_None_GSE50878
Species: Homo sapiens
Database: Harmonizome dataset GEO Signatures of Differentially Expressed Genes for Viral Infections
Study: GSE50878
Link: http://www.ncbi.nlm.nih.gov/geo/query/acc.cgi?acc=GSE50878
Set type: virus perturbation
Association: gene-virus associations by differential expression of gene following viral infection
Measurement: gene expression by microarray

Increased expression (300):
H2AC6, ANKLE1, ASPM, BRCA1, XRCC2, NANS, RRM2, RAD51AP1, BARD1, H2AC14, ATAD5, KIF11, HNRNPD, ERCC6L, TOP2A, PLK4, SPAG5, NOL10, CDC25C, CHEK2, XKR5, SPC24, FMN1, CDC20, NCAPH,
KIF2C, POLH, DNAJB11, RPA2, NRL, UTP4, ABHD2, UHRF1, MCM10, CENPO, MCM7, TICRR, RSAD2, MRPS30, UMPS, LGMN, SLC18A1, UBE2T, DCLRE1C, BUB1B, CMTM7, BLM, GRID2, SPC25, SRP72,
H2AC1, UCHL3, GATM, CLSPN, SLC16A4, FEN1, TRIM25, HSD17B14, NMRAL1, EME1, NSD2, SSRP1, DPY19L1, ASF1B, KIF4A, SF3A1, C8orf76, CCNB1, NDUFS4, E2F1, PDSS1, CNTNAP2, SKA3, SAAL1, CGAS,
HINT3, TPX2, AEBP2, PTP4A2, CCNA2, CCT2, ALKBH3, NCAPD2, PLK1, HINFP, TUBA1C, PLA2G4C, PPP4R3A, MCM3, NUDT15, TTK, RAB3IL1, MIS18BP1, TIGAR, SLC2A9, POLQ, RAD54B, ITGB6, CDCA7, MAGOHB,
DEPDC1B, SOCS1, NDC80, PKN3, CCNE1, H2AC20, E2F8, TACO1, KIF14, MCM2, BLMH, IFI16, ATP5PO, SLITRK3, NUDT5, MCM9, COA5, PDIK1L, SLBP, NASP, SIM2, GDI2, BORA, STEAP4, TRIM42,
TMEM167A, CDC45, MRPL42, PDS5A, EZH2, DBF4, TMPO, ASRGL1, UBE2J1, MTHFD2, PPIL1, INTS7, ARHGEF39, WDHD1, DSCAM, KIF18B, PSAT1, IQGAP3, PSMC3, MMS22L, MCM4, KIF15, TTC39B, STX16, TIFA,
CANX, UBE2C, SPCS3, PCLAF, RAD54L, ABHD8, ATF7IP, SELENOH, FGB, PANX1, PARP9, WDR90, LZIC, NSMCE1, ZC3HAV1, CDKN3, DDX21, NAA25, CCL13, PARP11, HAUS6, CENPL, ZDHHC15, MELK, LRP8,
PLAA, AMDHD2, APOA1, DTL, MYO9B, KYNU, CLEC5A, TRUB2, TTLL10, RAB10, TIMELESS, GUSB, CCNG1, HIRIP3, HERC6, CFB, ATAD2, PNP, AURKA, UBE2F, MKI67, LIN28B, TROAP, MED14, GALNT10,
RIPK3, CENPW, GOSR2, BIN3, TGFBR1, E2F3, OAS1, UBE2N, NEB, PYCARD, H2AZ1, ARHGAP11A, EXTL3, PKP3, FANCM, CDCA3, NCBP3, STMN1, OR12D3, DDX39A, XTBD1, FIGNL1, OR6B2, ASXL2, CEP72,
CENPF, CHTF18, P2RY6, SAA1, DPYS, CIT, NSL1, CEP55, HECW1, CDCA5, DIPK1C, SEC61B, AIF1, MCM5, ANAPC7, MGAT4A, FGL2, HPGDS, ATF7IP2, LAIR1, TEDC1, ERI2, RAB3C, CENPN, SAMHD1,
MRPL34, NUF2, LEPROTL1, CKAP2L, CBX5, CCL2, PHF21B, ANKFY1, SLC39A11, ODC1, TPD52, BNIP1, QPCTL, MED9, USP14, KIF22, PRKCA, OR8I2, NUP50, RAD51, GOLT1B, TUBE1, MRPL15, PNO1, PSME3IP1,
MYBPC2, LY86, DCUN1D5, ACTRT2, CPSF2, CENPH, NRAS, CCL20, LASP1, DR1, RABGGTB, TTF2, CPS1, CPAP, CKS2, MXD3, ABTB2, MGARP, POLE, H2AC25, NKTR, PCNA, GINS2, TIMM22, DLGAP5

Decreased expression (300):
PCNP, SNPH, ZNF518A, AKTIP, AMOT, SSR1, SLF2, TPST1, TMEM50B, FZD6, OVCA2, CFAP161, PI4KA, PGM5, ASPH, MYH3, SRR, DCDC1, IQCB1, ZAN, AGTR1, COMMD3-BMI1, ZZZ3, PCDHAC2, PRPF39,
INTS6L, MACROD2, SLC25A17, CALML4, LOC100129924, ART3, WDPCP, CHST1, SWAP70, HILPDA, APMAP, ATL1, KIAA1217, ZNF846, IQCH, DGKG, NDRG2, MTHFD1, GNMT, SEC63, VPREB3, KICS2, KIAA1328, CADM2, FEZ1,
KIF21A, ZEB1, ALOX5, FMO1, SLC44A5, SLC5A12, SLC35A5, ETFBKMT, PLCXD3, KCNH7, MYLK2, DYNLT4, DRC7, YY1, KDSR, MYADML2, DNAAF5, PEX7, CLCN2, ATG3, TBX1, GLE1, ABCC8, CLEC4M, PCLO,
PPM1A, FPGT, SLC39A10, SLCO5A1, KLHL7, HOXB3, LGI4, FGFBP1, CAPRIN2, PPL, NHLRC2, ZNF790, SLC67A1, KIF1A, SERTAD2, KLF12, HLF, MSI2, PDZD2, ZNF613, C8orf34, TTPA, FN3K, RECK, CYP4B1,
CD9, ICA1, BNIPL, TXNDC16, TMEM135, MFAP3L, ASGR1, ABCD2, AOX1, HYDIN, LCA5, NIPAL2, HEPACAM2, GZF1, JAG1, GARIN2, PPM1L, RIT1, ALKBH5, ARMC8, TMEM65, SLC24A4, OCLN, AMY2B, CSAD,
EXPH5, ZNF667, CD36, SCRN3, RAB3A, CDHR4, DSTYK, TRIM39, NXPH1, MIPOL1, RARB, PRKCE, CRADD, SLC24A2, FMO4, GOLGA4, SCN8A, ADAM33, SPMAP2L, CCNL2, TLCD1, CLDN1, ARAP3, CDIPT, LOC102723903,
FBXL5, RAB2B, PTK2, LONP1, BAMBI, KIDINS220, CSGALNACT2, CPT1B, ITPRID1, RAB5A, CREBL2, EPB41L4A, CSTPP1, SELENOK, DSG2, OVGP1, MESD, TFCP2, SESTD1, ANAPC16, CECR2, ATP6V1C2, CDH26, ZNF354B, BTG3,
RIC3, DRC2, NR2F2, KIF16B, GTF2H3, SOX6, VWC2, BBOX1, B3GNT4, FAM53A, SIRT1, ABCA6, IRS1, ASB14, ANK3, TMEM190, TAMALIN, MCCC1, IL17RB, TTC29, CASP6, KRTCAP3, ZSCAN30, PDXK, COLEC10,
THNSL1, ELL3, CFAP96, ESM1, SORBS1, TRIM13, GDNF, GPR155, PARD6B, GPKOW, PATJ, RPTN, RBM4B, PLIN5, DPF3, EVI5, DNAJC30, BCHE, CLSTN1, GAB1, RPL8, RPS6KA6, KRR1, MAML3, LMO7,
OR11H6, CEP126, ALDH1A1, ABCG5, STXBP4, GSPT2, LGI1, CAV2, PDE4A, SNCAIP, IKBKG, TECTB, EPN2, CLIC5, DGKB, DENND11, DRC3, ADNP2, DNAJB9, HERPUD2, CFAP107, FABP1, IMP3, GALNT4, GABARAPL1,
LPAR3, CLDN8, CLDN3, VTCN1, CATSPERE, ADARB1, EPHA7, CUX2, PHKB, BRI3, ARAP2, PROSER1, BCL7A, FBXO11, SSPN, CDH2, MPRIP, RPRM, LRAT, SLC6A4, RFX3, PANK1, AMACR, ARHGEF15, CCP110,
MB21D2, TRIM41, CHDH, BEST1, MECOM, ACSS2, ZNF512, TBCEL, MESP1, CHRNA2, TTC39A, ULK1, SLC27A2, NAPB, ZFHX4, TMEM245, ITPR1, GSPT1, RNF216, FBXO8, FAIM2, PFKFB2, TSPYL4, FAM161A, KITLG
